Organism: Homo sapiens
Source: Harmonizome dataset LINCS L1000 CMAP Chemical Perturbation Consensus Signatures
Set type: small molecule perturbation
Association: gene-small molecule associations by differential expression of gene following small molecule perturbation
Measurement: gene expression by L1000 assay

Increased expression (216):
RMND5A, SLC1A4, PIAS1, TSPAN7, TESK2, GATA6, SEPTIN6, KCTD5, AOC2, EP300, GDPD3, RNF103, LGR4, PCBP3, USP4, C2CD2L, PCDH9, SMOX, TAX1BP1, KCTD9, SLC31A1, OSBPL2, CRYBG3, TUFT1, RYR2,
LPIN1, MKNK2, PI4K2A, CHCHD7, CTH, TSPYL2, PCSK5, SWAP70, GLA, CREB3L2, PAIP2B, NUMB, TIAM1, RUNDC3B, ATF4, DUSP8, MYD88, RAD9A, TNFRSF11A, CHP2, DNAJC6, ACSBG1, PDPK1, RGS2, CLC,
TST, CNNM4, MAGT1, SULT1A1, KLHL18, ACSL3, OCRL, ACOT7, CRELD2, MCOLN1, DNAJB4, PRSS3, MAP1LC3B, SLC33A1, HAGH, GULP1, ZER1, CHST5, ERP44, SMPD3, PADI2, TUBAL3, ZDHHC14, SQOR, HSPA12A,
KATNB1, PFKFB2, PLEKHM1, EOLA1, TOR1B, SLC9A2, MAFG, LINS1, PIP4K2C, HECA, BAG3, LRRFIP1, FBXL12, REEP4, CAB39, TUT7, ITPKA, MOAP1, NMNAT2, IDS, ANK3, OVGP1, CYP46A1, RALGPS1, SPAG9,
MFSD12, CNTN1, KLK1, DMTF1, SNRK, SLC39A14, DNTT, NKRF, GORASP2, AHSA1, IQGAP2, ATG13, GUK1, EOLA2, GPRASP1, AACS, CREG1, DAAM1, GCG, ALPG, NPTX2, NRBF2, CYP27B1, SLC9A6, PIP5K1B,
HYOU1, ING1, MOSPD1, CACNA1I, HHLA2, UGDH, ATP6V1E1, HERPUD1, PEG10, ALKBH1, PTPRN, MAP3K3, PLCL2, IGSF1, SCAPER, RADX, FOXO3, CDK11A, SH3BP5, SLC8B1, SULT4A1, ZNF510, FICD, FAM53C, RBBP6,
ADPGK, COQ8A, CAPN9, SLC31A2, GPRASP3, RIMS3, SYNE2, STIMATE, OPN3, ABHD4, KIAA0513, ATP8A1, WIPI2, ZG16, RPGR, HSD17B12, MYO9A, PRDM2, PMEL, PTPRR, ASNS, LRRC19, USP15, GCH1, MYO1A,
ARL6IP1, XK, FER, SEL1L, OSER1, MARF1, CRAT, SARAF, SLC28A2, HINFP, RIOK2, CDIPT, MAST3, RAPGEF2, DHRS11, SERF2, AKAP9, TTC21B, ULK1, MTM1, TEX2, TDRD7, OAZ1, KCTD13, TBPL1,
HOXC6, THOC2, KRT2, TSNAX, ABHD3, FARP2, AFP, CWH43, DHCR7, SYT1, UPF2, ZFC3H1, IL2RG, SI, SEC61B, H2AC25

Decreased expression (159):
TIMP1, SPAG7, STATH, KRT13, TRIM13, PMF1, TBL1Y, MACROD1, BPIFA1, ADH7, KRT17, PCDHGA1, FUZ, SPRR3, PCBP4, IL27RA, SIX1, FLOT1, NOL10, MAP3K6, FADD, NABP1, RYK, AQP6, TBC1D2,
LSM12, PRICKLE3, IL21, TP53, NUBP1, MTNR1B, ID1, FLNC, DNAJC17, CYREN, DIMT1, SENP3, HCN2, FIBP, FAM86B1, RAB1B, EDAR, KALRN, KEAP1, THAP12, GTF2IRD1, S100A2, SEC14L3, PLPP2, COA4,
NCOA2, SUMO3, WDR3, LATS1, ZNHIT2, RANBP1, SPRR1A, UMPS, TNIP3, EXOSC7, RBMX, KRT5, NTF3, SNORA21, NFIX, CLNS1A, TSEN2, MRPL11, THOC6, TMPRSS11D, MRPS27, PAAF1, SIX2, MET, WSB2,
SH2D4A, ZNF76, CCL19, PRKY, RBM15B, SPANXD, THNSL2, MRPL9, CXCR4, SOCS3, DPP3, PRB3, PDCD2, TRPM2, TRIP6, PSG1, MSMB, KRT7, KPNA3, AQP5, DDR1, BMPR1B, WDR18, CCDC102B, P3H3,
SPRR1B, ZNF132, SPAG6, NFKB1, FTSJ1, HSD17B3, COA3, PBX2P1, COX10, GSDME, B3GALNT1, GTF3C2, FCAR, RCAN2, MRPL24, SARS2, COX7A1, EHD2, KAT5, DCPS, TMEM185B, NXN, ZNF702P, DARS1, GADD45GIP1,
USP49, PIP4K2B, CYTIP, MRPL3, CYP2A6, JADE2, STAT6, GRM8, SOX12, PSMB6, HHAT, PUS1, SEMG2, WNT2B, SLFN12, NSD1, NEUROD4, BRIX1, PTP4A3, IGFBP4, UBTF, MAP3K20, NUDT3, PARVB, LAMB3,
GTF2H4, TSKU, ZNF33B, KCNC4, CDKAL1, FSTL3, PSG5, RFXANK, CARTPT

Gene list: BRD-K30214445
